NR1H3 knockdown 96h A375
Homo sapiens, Enrichr library L1000 Kinase and GPCR Perturbations

Set type: genes differentially expressed after knockdown, knockout, mutation or overexpression of the named gene
Resource: https://clue.io/

Up-regulated or higher (300):
AARSD1, ABCB11, ABHD11, ACSM1, ADAM20, ADCYAP1R1, AHDC1, AKAP13, ANKRD34C, ANO1, AOC2, AOC4P, AP1G1, ARHGAP22, ARHGAP24, ARRB1, ASIC3, ASMT, ASNS, ATP4B, ATPAF2, B3GALT5, BCAN, BCKDHA, BRD7P3,
BRS3, BTN2A2, C11orf58, C1orf35, C1orf50, C5AR2, C8ORF60, C9ORF38, CA5B, CAB39L, CBLIF, CDKL5, CEBPG, CEP152, CFAP44, CFHR2, CHD5, CIITA, CLDN11, CLEC1A, CLEC4A, COQ7, COX6A2, CPLANE2, CSNK1A1,
CTAGE1, CWC25, CYRIB, DCC, DDX43, DDX49, DDX60, DLGAP1, DNTTIP2, DOK2, DONSON, DPH5, DPY19L4, DRC3, DUSP26, EFCC1, EID1, EIF3J, ELAC2, ELOVL4, ELOVL5, EOGT, EPS15L1, ERAP1, FABP3,
FAM106A, FBXL18, FBXO24, FBXW4P1, FKBP4, FLCN, FLOT2, FLT1, FMO1, FMO5, FN3K, FRAT1, FSHR, GART, GATA4, GDF10, GFOD3P, GLA, GLUD2, GNA12, GNL3LP1, GNMT, GPATCH4, GPR4, GPX5,
GRIN2B, GRM7, GSTO1, GTF2F2, H1-10, H2BC10, H3-4, H3C11, HAUS7, HAX1, HCK, HLA-DOA, HLA-DRB4, HPX, HTR1E, HTR7, IBTK, IFNA16, IFNA6, IFT27, IL12B, IL18R1, IL21, IRS1, ITGB1BP2,
ITPR2, JCHAIN, JHY, KANK3, KATNIP, KCNA4, KCNG1, KCNK13, KDM8, KIF23, KLHL1, KLHL22, KLHL28, KRT35, LAMA1, LAMA4, LDB3, LILRA1, LILRA2, LINC00474, LIPC, LLPH, LOC100130331, LOC100134713, LOC100287483,
LOC100294145, LRRC14, LRRC17, LYRM9, MAP1A, MCF2, MCF2L-AS1, MDM2, MED31, MEGF8, MGC2752, MILR1, MIP, MIS12, MLH3, MMP12, MMP27, MRM1, MSH2, MTMR8, MUC5B, MUC7, MYC, MYH6, MYO15B,
MYOM1, NCALD, NLGN4X, NOL10, NOL7, NOVA1, NPHS1, NRDE2, NRP1, NSUN5P1, NT5C2, OCM2, OR2H2, OR7C1, OR7E47P, OTUD7B, PAH, PARM1, PCGF1, PCID2, PCSK1N, PCYT1B, PDE12, PDGFB, PHAF1,
PHEX, PHF14, PITX2, PLA2G10, PLAAT2, PLEKHA5, PLEKHO1, POLL, PON1, PPP1R17, PRDM10, PRKD1, PRND, PRPF18, PTPRE, PTPRH, PVT1, RAD51B, RAPGEF2, RARB, RARRES1, RASAL2, RBPJL, REEP2, REPS1,
RGS12, RGS5, RHBG, RIN3, RLN1, RPL3L, RRS1, SCAF4, SCN4A, SCNN1G, SEC24B, SEMA4G, SETD4, SIAH1, SINHCAF, SLC17A1, SLC22A6, SLC25A30, SLC25A38, SLC2A4, SLC5A7, SLC7A4, SLIT1, SNRPB2, SNTB2,
SOX1, SPAG8, SPHK2, SRBD1, STX3, TAF6L, TAOK3, TAPBPL, TBL1Y, TCAP, TCF20, TCF25, TEX41, TMEM131, TMEM156, TMEM177, TMOD2, TNNT3, TNPO2, TP53I11, TPK1, TPT1P8, TRABD, TRIM15, TRIM17,
TRMT2A, TSPOAP1, TYROBP, UMPS, URB1, UST, VDAC3, WDR45B, WWC1, XPNPEP3, XRCC6, YBX3, YIPF1, YY2, ZBTB18, ZC3H14, ZCCHC4, ZFAND3, ZMAT5, ZMYM6, ZNF133, ZNF174, ZNF280B, ZNF467, ZNF862

Down-regulated or lower (300):
A2M, A4GNT, ABCA4, ABHD6, ACR, ADAM15, ADH7, ADIPOR2, AGFG1, AIPL1, AKAP4, ALDH4A1, ALG8, AMBP, ANKRD17, ANKRD49, ARMC8, ATP2A2, BCL9, BCORL1, BEGAIN, BMP1, BUB1, C1orf116, C21orf91,
C2CD2L, C5orf22, CACNG4, CATSPERZ, CBLC, CCDC70, CCDC85B, CCNL2, CCR5, CCSER2, CCT5, CD209, CDC25A, CDC27, CDK5, CDR2L, CETN1, CETP, CGRRF1, CHKA, CHRNA2, CLASP1, CLDN14, CLDN6, CLIP3,
CLSTN1, CNOT1, COL19A1, COL7A1, COQ3, CORO7, CRADD, CTAG2, CTF1, CTRL, CTSE, CTSF, CYLC1, CYP2A7, CYTH1, DDC, DDX3X, DIAPH1, DLX4, DNAJC16, DNAJC4, DNM2, DPF2, DSC2, DUSP5,
E2F3, EBI3, EDIL3, EFNB1, EMILIN1, EML2, EPB41L1, EPB41L4B, ESPL1, EVPL, FABP4, FBP1, FBXW2, FHOD1, FMOD, FNDC8, FOXJ1, FRS3, FTSJ3, FURIN, FUT3, FZR1, GABARAPL3, GABRB3, GAGE1,
GCGR, GIGYF2, GJB3, GLE1, GORASP2, GPD1, GPI, GPR137, GRIK3, GRIP2, H2BC13, HDAC4, HIPK3, HSF2BP, HTR1D, HTR6, HTRA2, IGF1R, IL1RAPL2, IL5, IMPA2, IP6K1, IRAK4, ITSN2, KATNBL1,
KCNK7, KCTD2, KLF5, KLK7, KRT37, KRT75, KRT83, KRTAP5-9, LAMA5, LGALSL, LOC100507630, LOC399491, LOC441601, LRRC31, LRRC37BP1, LTB4R, LTC4S, LYPLA1, LYPLA2P1, MAP4K2, MAPRE3, MAS1, MFAP3, MFSD12, MKS1,
MMD, MOSPD3, MPO, MRPL35, MTARC2, MUL1, MYO1B, MYO6, MYO9A, N4BP2L2-IT2, NAA11, NAA80, NACA2, NBEA, NCKIPSD, NCOA3, NCSTN, NDOR1, NDRG3, NDUFA10, NDUFB6, NECAP2, NFKB2, NPC1L1, NPY6RP,
NSG2, NTHL1, NXPH4, NYX, ONECUT1, OPLAH, OR1A1, OR1D2, OR7E14P, OSMR, OTUB1, PAK6, PATJ, PDE1C, PDXK, PFKFB4, PGK2, PHTF2, PIAS1, PIGZ, PIK3C3, PIKFYVE, PKDREJ, PKP3, PLA2G3,
PLA2G4A, PLA2G6, PLD1, PLEKHG3, PLSCR2, PMS1, PNMA2, POGK, POU3F1, PPIB, PPP2R5B, PRDM2, PRICKLE3, PRO2012, PROZ, PRPS1L1, PRSS21, PTCH1, PTPN11, RABEPK, RALGAPB, RDX, RECQL4, RETSAT, RFPL3,
RFX7, RHPN1-AS1, RMND5B, RNASEL, RNGTT, RNLS, ROS1, RPL32, RPL39, RPS14, RPS15A, RPS23, RPS6, RRM2, SCNN1A, SCP2, SDC1, SDK2, SEC14L2, SEL1L, SETD2, SFMBT1, SGCB, SIGLEC8, SKP2,
SLAMF1, SLC12A3, SLC19A3, SLC35A3, SLC35E2B, SLC38A12, SLC38A7, SLC45A2, SLCO1A2, SMPD1, SND1-IT1, SPAST, SPATA6L, SPTBN4, SSTR3, STN1, STX2, SUOX, SYCP1, SYCP2, TACR1, TBC1D1, TCF3, TLR3, TM9SF4,
TP53BP2, TP53TG1, TRH, TRIM48, TRIM66, TRMT13, TTI2, TUBAL3, TUT4, UBE2G1, UBIAD1, UBQLN3, ULBP2, WDR44, ZBTB40, ZBTB7B, ZFTA, ZFYVE9, ZKSCAN1, ZKSCAN3, ZNF3, ZNF557, ZNF609, ZPBP, ZSWIM8
